Organism: Homo sapiens
Source: Enrichr library LINCS L1000 Chem Pert
Set type: genes differentially expressed after treatment with a drug or compound
Resource: https://clue.io/

Up-regulated or higher (40):
AAK1, ABCC4, ACAN, ALDH18A1, ALDH1L1, ALDH3B1, ANAPC5, ATP2A3, BID, CALM1, CAND1, CREB3L1, DHRS2, DSN1, DST, EDA, EIF4B, EMC6, EPHX2, HHEX, HOXB8, HTR5A, IL17RC, KNG1, LIMK1,
LPAR2, MARS1, NALF2, NMT1, NPAS1, NR2E3, PLEKHH3, PPP3CB, PTPN6, PVR, RASA1, RASA3, TBC1D9, TP53BP1, ZNF821

Down-regulated or lower (45):
- C2 (complement C2)
- DIAPH1 (diaphanous related formin 1)
- CEP76 (centrosomal protein 76)
- BCR (BCR activator of RhoGEF and GTPase)
- PTPN21 (protein tyrosine phosphatase non-receptor type 21)
- DSP (desmoplakin)
- TNFRSF11B (TNF receptor superfamily member 11b)
- CAPG (capping actin protein, gelsolin like)
- COA1 (cytochrome c oxidase assembly factor 1)
- DRAP1 (DR1 associated protein 1)
- ENDOU (endonuclease, poly(U) specific)
- ATP9A (ATPase phospholipid transporting 9A)
- PPP1R7 (protein phosphatase 1 regulatory subunit 7)
- MAIP1 (matrix AAA peptidase interacting protein 1)
- AKR1C1 (aldo-keto reductase family 1 member C1)
- BDH2 (3-hydroxybutyrate dehydrogenase 2)
- ALG12 (ALG12 alpha-1,6-mannosyltransferase)
- POLE2 (DNA polymerase epsilon 2, accessory subunit)
- ATP11A (ATPase phospholipid transporting 11A)
- FOSL1 (FOS like 1, AP-1 transcription factor subunit)
- KIF5C (kinesin family member 5C)
- COPZ1 (coat protein complex I subunit zeta 1)
- LSR (lipolysis stimulated lipoprotein receptor)
- FAM149B1 (family with sequence similarity 149 member B1)
- IMPG1 (interphotoreceptor matrix proteoglycan 1)
- PLCE1 (phospholipase C epsilon 1)
- CHIC2 (cysteine rich hydrophobic domain 2)
- PAX4 (paired box 4)
- ASRGL1 (asparaginase and isoaspartyl peptidase 1)
- LPGAT1 (lysophosphatidylglycerol acyltransferase 1)
- CBLL1 (Cbl proto-oncogene like 1)
- MAPK13 (mitogen-activated protein kinase 13)
- AKT3 (AKT serine/threonine kinase 3)
- ESRRA (estrogen related receptor alpha)
- STIMATE (STIM activating enhancer)
- PTMA (prothymosin alpha)
- EIF4EBP1 (eukaryotic translation initiation factor 4E binding protein 1)
- DOK4 (docking protein 4)
- ASS1 (argininosuccinate synthase 1)
- CEP290 (centrosomal protein 290)
- CPD (carboxypeptidase D)
- CREB1 (cAMP responsive element binding protein 1)
- PRPF18 (pre-mRNA processing factor 18)
- ANXA11 (annexin A11)
- COCH (cochlin)

Gene set: CPC016 ASC 24H-BRD-A75409952 (wortmannin)-10.0
